Organism: Homo sapiens
Source: KnockTF
Method: differential expression after knockdown or knockout of a transcription factor or cofactor; direction is not given

Most changed genes, in the source's order (500):
DPYSL3, SERPINE2, GREB1, FBN3, DGKI, PALM2AKAP2, COL9A1, DOCK10, MATN2, FCGBP, EGR3, TBC1D26, RFTN1, GCNT1, OTOF, FGD2, SLC14A1, MED12L, HKDC1, LILRB3, RUNDC3A, FRAS1, DNAH6, NACAD, CDH8,
CORIN, PRDM16, ITGA6, TRPM1, NFAM1, LOC100294362, MX1, SCN5A, ITGAL, JAML, PMFBP1, CES5A, RPH3A, PIK3R5, TTC23L, ATP8B1, LOC100132215, TNFAIP6, DRC3, NEUROG2, KCNH8, ARG1, KCNK2, MYRIP, NECAB1,
PARVG, NECAB2, ACSM2B, TG, MYH11, KLHDC8A, ETS1, DPYS, ST6GALNAC3, NLRC5, FMOD, MYO1H, CPA2, LY75, CHD5, PROX1, NPNT, TMEM105, PDLIM2, TNS4, ALG1L1P, TEKT2, FAM41C, CRYBG1, IRF5,
ANO1, CRIM1, FBLN2, PARD6A, CDHR2, MFAP4, RAB37, LDB2, PLVAP, ANKRD44, SYT1, SLC5A12, ABCA9, KRT222, HECW2, TPRN, VNN2, NCR3, MAMLD1, EMX1, SORL1, GRID2, ANKFN1, CTSE, SPATA6,
DNLZ, LRRTM2, ABCA10, GABRB1, CDHR4, SVIL, SCNN1D, CD74, FAM106A, SH3PXD2B, IL7R, C1orf141, TAPBPL, KCNG1, ESRP1, IFITM4P, MSI1, RDH12, LOC645434, SERPINC1, ASB15, LRRC32, FIBCD1, CATSPERB, PLEKHB1,
VCAN, ROS1, RASGRF1, WFIKKN1, APOBEC3A, FST, NKD1, MYOM3, ZNF385B, IGFN1, KIF5C, TBC1D10C, CHST15, HLA-DPA1, DNAI4, SAXO5, ZNF568, TMEM200B, SLC4A8, NGEF, LIF, MYO1B, LPAR6, IL21R, DYDC2,
PRUNE2, NCF2, CCDC144BP, CUBN, PDGFB, CCDC102A, LAMC1, MYCBPAP, ADRA1D, CLCN1, KATNAL2, GATM, CALCRL, HNF4A, PLIN4, XAGE5, CNTNAP2, PCBP3, CSF3R, PDE6B, FGF21, IL5, PRR7, CPZ, UACA,
BICDL1, REPS2, BST1, FAM107B, MEIG1, CYP21A2, UNC5B, TRAF1, ABLIM1, PAPPA2, TWIST1, BTN1A1, ACE2, CCL25, MYBPC3, GOLGA6A, CILP2, ADAMTS13, XIRP2, DCLK3, SSH3, GNG2, ARL4C, ADAT3, STRC,
CALR3, TBC1D3C, ABCC3, FLACC1, RAPGEF4, CNIH3, SYNE1, OR1F1, ZFP2, C1QL1, SPATA13, MT1H, SLC4A4, TANC1, DISP2, PLB1, PRKD1, DUOXA1, NPR3, HHLA2, TMEM63C, KLK7, ADAM32, PPP1R13B, CYP19A1,
G0S2, HSD17B6, AHRR, MUSTN1, HSD17B14, SOX4, OSBPL1A, CACNA1D, DISC1, RSPH10B2, SLC35F3, C10orf105, SLC23A3, CXCL16, FOLR2, RASL10A, H19, SLC6A19, GNA15, CPN1, IGFBP3, MGAT5B, CYP2A7, EGFL6, CCNI2,
JSRP1, OR4F21, ITGA3, PRKCE, KLHL25, COL5A2, FXYD1, CAMK2N2, TGFB1I1, CASKIN2, IL32, BATF3, MFNG, ABLIM3, NKAIN1, DOCK5, SLC22A17, HAVCR2, ST6GALNAC2, PTGIR, ATP9A, EVI2B, DDX43, FMO5, RPS6KA2,
PTCH2, C2orf78, ACP5, VLDLR, GPC1, VASH1, CKM, APC2, GALNT3, TRIM55, TEKT5, SLC5A11, FEV, CACNB4, KIRREL1, KCND2, ARHGAP30, ZACN, CFHR1, PCDHGA10, SPON1, SPINK4, PLA2G4C, C9orf43, INMT-MINDY4,
RGL3, SLC16A10, THAP10, MAT1A, C16orf86, GDF2, PPP1R1B, HMGA2, LRRC2, IQCF3, RASSF8, CYP4F3, FGFR1, IL20RB, RAB34, LRRC49, STK31, DNAAF19, UPP1, TAC1, MASP2, WNT11, PON3, ADAMTS10, TKTL2,
PTPRK, AKNAD1, NAV2, H2AC12, GOLGA8IP, CYP11A1, GPAT2, POPDC2, PHETA2, CAMKV, ASS1, LAMA4, SLC16A3, ABCC2, CDH1, SLC4A11, TFPI2, CD101, GCM1, CYP2C8, TMPRSS15, NIBAN3, SP7, EMB, COL8A2,
LEMD1, MYT1L, THSD4, DNAH10, TMEM207, GAB4, VENTXP1, MAP4K1, TNFRSF10C, ENG, TRIML2, ZNF668, LTF, RIPK3, RDH5, ZNF880, BSN, KIF19, ALOX12, THRSP, CEBPA, SLC39A2, RIN1, ARHGAP26, HMCN1,
FBXO43, ALDH1L1, MDGA1, ELF3, CYTH4, HPCAL4, SLC39A5, LGI2, SYNPO2, MRGPRX2, PDE2A, OR2AK2, OR8G1, PRAG1, STRA6, KISS1R, ATP10D, HSPB6, JOSD2, CSTA, TDO2, H1-0, CLEC4M, TGFB2, TUBA3E,
TRIM46, CPLX1, MAGEA11, GLB1L3, CNN3, CDRT4, MTUS1, UCN2, OLAH, COL3A1, SAMD11, ARMH3, CCN6, LRIG1, ATAD3C, PCDHGA11, GBA3, SH2D4B, ZNF648, KCNE1, RNASE4, LY6G6C, SGCE, LGSN, CHRM4,
IMMP1L, EGFL7, TP53I11, LOXL2, TRIM15, FAM194C, RPH3AL, SUN3, RBPMS2, DTX3, DYRK1B, AKNA, SH2D1B, HIC1, GABBR2, GRAMD1B, INSRR, MCOLN3, MSH4, PDZD4, MGLL, MAP2, TRPM3, NTSR1, RNF125,
PHEX, KLF8, SLC26A8, AADAC, IL33R, PADI2, EGR2, HSPA2, MCHR1, PRDM12, EDA2R, MATN3, DSG3, PI15, NDST4, DUSP6, MDGA2, LMAN1L, CACNG8, ITPKB, FAM171B, IL17RD, CACNA1B, RGR, VEGFC,
GJA1, PDE1C, LRRC43, RHBDL2, PKD1L1, SLC1A7, PRKAA2, PIGR, SGMS2, ITGA2, SCG5, NBEA, LOC100128398, RBM44, ZNF354C, UNC5C, SATB1, PIWIL3, CARMIL3, TMEM26, MYH6, KLRK1, FRG2B, KIF4B, LOC338963

Perturbed factor: SSB (DataSet_02_164)
